# A549 MOTESANIB DIPHOSPHATE 1ΜM 24H

Organism: Homo sapiens
Source: Enrichr library Sciplex Drug Perturbation Signatures 2025
Set type: genes differentially expressed after treatment with a drug or compound
Resource: https://jaspar.elixir.no/

Up-regulated or higher (499):
POLE, MTREX, POTEF, FLNB, MTR, ABCB8, CAPNS1, VPS13A, CLIP1, PSMD1, AP2S1, MAP3K9, HSP90AB1, ANXA11, NHLRC2, ZMPSTE24, SLC39A11, THADA, SRSF4, MAN1A2, DDX56, HMGB1, ANKRD26, ACTN1, NPTN,
HNRNPA1, ANXA2, ID3, CDYL, TADA2A, MBNL1, URB1, RPL37A, CNKSR3, HEATR1, ATMIN, DYNC2I1, TMEM178B, IPO9, CD151, PCGF3, PLEC, FBL, USP32, ZWILCH, FBXO16, DIP2B, RPL8, SMCHD1, DYRK1A,
NR6A1, TEAD1, EIF4G2, SCFD2, CENPK, NPAS2, KTN1, WWOX, POLR2L, SLCO3A1, AP1S3, ACOD1, CCT4, RPS3, TIMCC, KANTR, PIP4K2A, MPP3, EREG, CDKAL1, ACTR1A, PDE4B, CLPX, SCAF11, ANXA1,
RPL32, LDHA, SIPA1L3, TUBB, RPS29, PA2G4, FKBP1A, RNF111, RAB3GAP1, IMMP2L, CPLX2, MYADM, PBX3, TRIP12, CYB5B, CRTC3, PPP1R12A, NUCKS1, UNKL, KRT81, AHCTF1, IMMP1L, CELSR1, CAVIN1, ANKRD11,
AHCY, CTSC, SUGP2, ACO1, ARL4C, SARAF, ACLY, ZMIZ1, ENAH, SPIDR, BTBD7, RPS8, TMPO, CASK, DNM1, CENPB, RDX, TBCE, DLG5, UBR4, CKAP2L, RBM15, UBE2N, BMPR1A, ACBD6,
BTAF1, EPB41L1, SH3RF1, ARHGAP18, ABTB3, KCNQ5, RPL36, AKR1B10, PDZD8, EVI5, PDE10A, IKBKB, TANK, HEXIM1, DIAPH1, CDC37, TSEN2, ZNF236, MYO19, NOB1, RPLP0, INTS10, ALDH3B1, UBE2M, PUM3,
PTPRM, ALDH3A1, NHSL3, TRIM56, SMG1, SFMBT1, NOP58, CLTC, METTL15, HSP90AA1, ARHGEF9, CUEDC2, ABCC2, ATG7, RPL34, DST, ALDH1A1, FAT1, VPS37A, SLF1, SPECC1, DOCK10, NUP107, ABCD3, MYH9,
FLNA, EIF5B, HDAC4, TMEM120B, TAGLN2, CENPA, GINS1, GAPDH, PIGF, PRELID2, UBTF, GTF2I, NCAPD2, BAZ1A, IGF2BP1, STX18, SLIT3, DCLK2, ARHGAP11B, CENPP, PRMT7, NUP210, INPP4A, CENPF, FOXRED2,
ATP10A, STAG2, CYFIP1, KRT8, SCAI, ATF6, AKIRIN1, ATAD2, CNOT2, FRYL, FARS2, CCT5, ADGRG6, NQO1, RPS12, CDCA2, PSD3, DNAJC1, DDX6, ENSA, GALNT15, PLCB1, RPL23A, KIAA1549, DCBLD2,
ESF1, MYO10, CDKL5, TNPO3, UCHL1, SLC3A2, CELF1, LONP1, TRIM16, SERPINA2, BLTP2, PPP2R1A, NUP98, SMYD3, PTEN, UBE3C, MAP1B, FBXO11, ASPM, RTN4RL2, ORC5, GPD2, ZMYND11, YBX1, PSMD8,
HECTD4, POLA1, PKM, HMGA2, HM13, VGLL4, NCOA3, CD81, TCF12, MIB1, FNBP4, LETM1, MTDH, CCNJL, AUTS2, USP15, AKR1C2, TPI1, PMEPA1, SNRPB, ALDH3A2, SRSF11, WWTR1, GALNT2, RPLP1,
CBFA2T2, ATP5F1E, CEP350, HINT1, NVL, CPSF6, ENO1, TBC1D5, CLASP1, METTL2A, NETO2, MOB1B, SLTM, EEIG1, DNAJA1, UBL4A, PALS1, RABL6, ANKRD33B, PPP1CA, KRT18, CRK, DTNB, SH3RF2, HSP90B1,
JMJD1C, EIF4G1, UBA1, BCAS3, PRPF40A, CCDC14, AKR1C3, MTHFD1, LRRC23, WDHD1, TGFBR3, KPNA2, ALCAM, LDHB, PARD3, PIGN, XPO1, CCDC92, PSMD14, UACA, PCDH9, DEPDC5, PPM1D, CCT2, POFUT3,
RPS2, SETD2, RPLP2, PLCE1, RPS15, SMIM14, SOCS4, SLC6A6, RRM2, CCND1, TAF15, NTRK3, RPL7, MAP2K6, IKBIP, PLEKHH1, RORA, POLD3, IGSF1, CHD6, SIN3A, MACF1, MKI67, CDKL1, DDB2,
PRRC2C, LIN9, LRIF1, SLC25A3, WDR26, CAPRIN1, MPG, ZCCHC10, ABI2, PATJ, ANXA8L1, ACTG1, PTPN4, GNPDA1, STIP1, ARID1B, RAB10, AREG, GNAQ, POLR1A, RTN4, LONP2, APTX, CDC73, USP37,
BARD1, BSG, RBCK1, SBF2, TCP1, HUWE1, ATP2C1, TOP2A, SMARCA4, GOLGA2, PIK3CB, CCDC47, ATP5F1B, IDE, BDP1, SEMA3C, ATRX, BRCA1, SERPINB1, AGO2, IER5L, ALG8, HSPH1, SSRP1, MARCHF6,
GTF2A2, COPE, SET, KIF14, PTCD3, POLK, RPL5, NRIP1, PTMS, PTMA, BBX, ATP5F1A, USP3, SMAD3, RHOT1, LIN52, DIDO1, TYW1B, SRSF7, CMC2, MSH2, RNF169, SH3PXD2B, SEPTIN6, LEPROT,
EPS15L1, PHGDH, XPO6, ATAD5, KIF21A, SMARCC2, NUP160, MYL6, RNF130, RPL38, ACTN4, ZZZ3, PTGES3, HOMER2, TMEM245, CYP1B1, UBAP2, APRT, VKORC1L1, H2AZ2, CFAP44, SSH2, BFAR, RBL1, CEACAM6,
PRR11, RTN3, PBX1, CHD1, CD320, HSPD1, ZC3HAV1, CALR, FANCC, HPCAL1, RCC1, SETX, PDS5A, MDM2, FBXO17, UCK2, ING5, BRAF, SPC25, MARCHF7, MYOF, RAD51B, WNT7B, NAA25, SEMA3A,
SAE1, KDELR1, MELK, LMNB1, NSRP1, INO80, DOCK9, TTL, TMEM267, TMBIM6, TUBB4B, TUBA1B, CCDC88A, BAZ2A, USP7, TRIM37, TUFM, MED13L, HMG20A, RPS17, PDIA6, KIF23, UPF2, MGST1

Down-regulated or lower (500):
ABCC1, ABCC3, ABCC5, ABHD17C, ABLIM1, ACSL3, ADAM17, ADGRA3, AGFG1, AGO3, AGR2, AHCYL2, AHDC1, AHNAK2, AK1, AKAP12, AKAP13, AKT2, AKT3, ALPK2, AMOTL1, ANKRD27, ANKRD30A, ANKRD44, ANXA4,
APIP, AREL1, ARHGAP21, ARHGAP26, ARHGAP35, ARHGAP5, ARHGEF28, ARIH1, ARL15, ARMH3, ASH1L, ATE1, ATG13, ATL2, ATP1B1, ATP1B3, ATXN1, AUH, AVL9, AVPI1, B4GALT1, BBIP1, BICDL1, BMPR2, BRD4,
C5, CA12, CACNB2, CAMK2N1, CAMSAP2, CBFB, CBX5, CCDC34, CCDC91, CCNB1IP1, CCNY, CD44, CD46, CD9, CDK11B, CDK12, CDS2, CFH, CHCHD10, CHGB, CKAP4, CLINT1, CLIP2, CMIP, CNNM2,
CNTN1, CNTNAP3, CNTNAP3B, COL4A5, CP, CRLS1, CSGALNACT1, CSNK2A2, CTBP2, CTNND1, CTSD, CUX1, CYP24A1, CYP4F11, CYSTM1, DBT, DCAF5, DCAF7, DDX3X, DENND4A, DGKD, DHRS3, DHX32, DIS3L2, DLGAP4,
DNAAF9, DNMT3A, DOCK5, DROSHA, DSG2, DTX2, DYM, EFCAB14, EHBP1, EIF2B3, EIF3K, EIF4G3, ELF2, ELF3, ELL2, ELMO1, ELP3, EMP2, EPAS1, EPS8, ERBB3, ERC1, ESYT2, ETF1, ETHE1,
EVA1C, EXOC6, EXOC6B, EYA4, EZR, FADS2, FAM107B, FAM13A, FAM177A1, FAM222B, FBXL17, FBXL20, FCGBP, FGA, FGB, FGG, FHIT, FILIP1, FKBP5, FKRP, FLOT1, FN1, FNDC3A, FNDC3B, FOSL1,
FOXN3, FOXP1, FSTL4, FTL, GABRB3, GALM, GAN, GAPVD1, GATAD2B, GCNT3, GEN1, GIGYF2, GIPC1, GK5, GLIS3, GNE, GOLGA4, GOLM1, GOLM2, GPATCH8, GPCPD1, GPR135, GPRC5A, GPX2, GRAMD1A,
GRAMD1B, GRN, GSR, GTPBP4, GULP1, HDLBP, HEATR5A, HIPK2, HNF1B, HNRNPH1, HSF1, IBTK, ICE2, IGF1R, IL15, IL6ST, IP6K2, IQGAP2, IRS2, ITGA3, ITGB5, ITSN2, JUP, KATNBL1, KATNIP,
KCTD20, KDM6A, KHDC4, KIF13A, KIFC3, KLF13, KLHL18, KLHL24, KLHL42, KLHL5, KMT5B, KYNU, LARGE1, LARP1, LATS2, LDLRAD4, LGALS12, LGMN, LIMCH1, LITAF, LNX1, LPGAT1, LPP, LRMDA, LRRK2,
LSM14A, LTBP1, LUC7L, LURAP1L, LYPLA1, MACROD2, MALT1, MAP7, MAPK6, MARF1, MBOAT2, MCCC1, MCU, MECP2, MEGF8, MEGF9, MFF, MGLL, MIA2, MICAL3, MIS18BP1, MKLN1, MLH3, MLPH, MLXIP,
MRTFA, MTMR3, MUC5AC, MUC5B, MYO1D, MYO9A, NBEA, NBEAL1, NCOA7, NDUFS4, NECTIN2, NEMF, NF1, NFAT5, NFX1, NHSL1, NINL, NOSTRIN, NPEPPS, NPM1, NR1D2, NR2C2, NR3C1, NR4A1, NSMCE2,
NSUN6, NTN4, NUDCD1, NUDT19, OFD1, OGA, OPHN1, ORC4, OSBPL10, P3H4, PABPC1, PAN3, PAPOLA, PAPPA, PAPSS2, PARM1, PCDHB16, PCED1B, PCNX4, PDE3A, PDE4D, PDE7A, PDE8A, PDLIM5, PDPR,
PDXK, PER2, PGAP1, PGM2L1, PHB2, PHC3, PHF21A, PHLPP1, PHYKPL, PI4KA, PIAS1, PKN2, PLA2G4A, PLAUR, PLCB4, PLEKHM1, PLPP1, PLXNC1, PNISR, POC1B, POLDIP3, PON2, PON3, PPFIA1, PPP1R12B,
PPP1R13B, PPP2R2D, PPP3CA, PPP4R3B, PPP6R2, PREPL, PRKCSH, PRKRIP1, PSME4, PTGR1, PTGS2, PTK2, PTPN3, PTPRA, PTPRG, QRICH1, R3HDM1, RAB1A, RABEP1, RAD9A, RALA, RAP1B, RAP1GAP2, RAPGEF1, RAPH1,
RARB, RARRES1, RBFOX2, RBFOX3, RBM23, RBM39, RBM47, RBM6, RCOR1, RERE, RHOBTB1, RHOF, RHPN2, RLF, RNF145, RNF43, ROCK2, RPL13A, RPL18, RPL28, RPL29, RPS11, RPS16, RRP1B, RSBN1L,
RUFY2, SEC11A, SERINC3, SERPINE1, SETBP1, SETD5, SH3D19, SHANK2, SHTN1, SIK3, SKIC3, SKIL, SLC23A1, SLC25A13, SLC30A9, SLC38A2, SMAD2, SMC4, SND1, SNX5, SNX8, SOAT1, SOX4, SPAG9, SPAST,
SPG7, SPPL2A, SQSTM1, SRGAP1, SRRM2, ST6GAL2, STK39, STRN, STYXL1, SUMF1, SVIL, SYAP1, SYBU, SYNE2, SYTL2, TACC2, TANC2, TAOK1, TAOK3, TAPT1, TASOR, TBCA, TBK1, TBL1X, TDG,
TET3, TFDP2, TFPI, TGIF1, THSD4, THSD7A, TLN1, TM4SF4, TM7SF3, TMEM156, TMEM184B, TMEM59, TMOD3, TMPRSS4, TMTC2, TNFRSF10B, TNRC18, TNRC6B, TNS3, TP53, TP63, TPM1, TPM4, TPR, TRA2A,
TRAPPC9, TTC17, TTC28, TUG1, UBC, UBE2G1, UBE2K, UBE2Q2, UBR5, UGDH, UGGT2, UNC13A, UNC13B, UNC5D, USP34, USP36, USP53, VCAN, VCP, VMP1, VPS35, VPS41, VPS53, VPS8, WAPL,
WDFY2, WDFY3, WDR72, WIPF2, WNK1, WSB1, XRCC5, YIPF4, YME1L1, YWHAG, YY1, ZBTB20, ZBTB35, ZDHHC20, ZFAND6, ZFP36L2, ZMYM2, ZNF207, ZNF302, ZNF346, ZNF367, ZNF438, ZNF609, ZNF638, ZSWIM6
